Organism: Mus musculus
Source: Enrichr library HDSigDB Mouse 2021
Set type: gene signatures collected for Huntington's disease research
Resource: https://www.hdinhd.org/

Genes (922):
Pcdh9, Usp40, Rad51d, Smg6, Fzd6, Maco1, Nrsn1, Fank1, Cnrip1, Nap1l2, Btg1, Sirt7, Specc1, Psd2, Sfi1, Elavl1, Nxf3, C1d, Fads2b, Klhdc8b, Rab5b, Pax7, Tram1l1, Rspry1, Purb,
Nap1l5, Prpsap2, Helz, Pex13, Lemd1, Nipbl, Aspm, Rab33a, Pno1, Asxl3, Tbc1d30, Sgce, Lgalsl2, Tmem107, Myt1l, Tpmt, Limd2, Rab9b, Vps37a, Usp8, Cct4, Pgm5, Prkx, Mapt, Klf12,
Srrm4, Camk2n1, Mgst1, Neurl4, Ist1, Sugp1, Arhgef9, Ttll7, Stxbp4, Terf2ip, Nav2, Ncan, Usp7, Slc16a7, Txlnb, Cd200, Enpp5, Rnf182, Actr2, Cenpv, Epb41l3, Mtus2, Lmo2, Vrk2, Gpm6a,
Wnt8b, Ift70a2, Pcdhac1, Gabrb3, Slc10a7, Tcf7, Zmat4, Epn2, Gc, Taok1, Ptpro, Abhd13, Sdf4, Rapgef6, Slc1a4, Ccdc88a, Dpysl3, Pcdha6, Plcxd2, Sgip1, Sorbs2, Smurf2, Gdpd1, Ppm1k, Ino80d,
Cux1, Rflnb, Hsdl1, Dclk1, Gnb5, Dmrt3, Gria2, Pcdha5, Fam204a, Pdpr, Peli1, Tfap2d, Ttbk2, Dzank1, Prpf38a, Cep68, Ulbp1, Rab1a, Nusap1, Rab27b, Epb41, Pafah1b1, Kif3a, Gtf3c2, Dbh,
Nav3, Cxadr, Zic3, Ppm1e, Nf2, Phf21a, H3c15, Gria3, Frmd4a, Vldlr, Smpdl3a, Cklf, Phka1, Ntrk2, Foxp2, Zyg11b, Ltbp1, Srcap, Clock, Lmx1b, Nap1l3, Plekhg1, Sertad2, Acox1, Tti2,
Erlec1, Slitrk5, Tfap2b, Fhad1, Cep128, Acsl6, Fundc2, Mcm5, Srpk2, Slc17a6, Tenm1, Tsc22d1, Msi2, Gabra1, Elavl4, Pcdhac2, Pwwp2a, Ints2, Wnt7b, Cmpk1, Pcdha4b, Cdh4, Akap9, Caly, Tle1,
Cep112, Pde1b, Atp6v1h, Rundc3a, Barhl2, Rpain, Mbtd1, Tex2, Tubb2a, Hmg20a, Nr2e1, Marchf1, H3c14, Cadm2, Cdh8, Appbp2, Slc16a2, Bcl11a, Golim4, Cntnap4, Tatdn1, Mcf2l, Edil3, Pbx1, Dock3,
Myt1, Sel1l3, Bbs1, Tfap2c, Syt4, Selenom, Znrf1, Prrx1, Pcdha2, Adgrl1, Srcin1, Lratd2, Slitrk6, Adamts3, Fads1, Tspoap1, Ccdc30, Srsf12, Ntn4, Mtf2, Mon1b, Cblb, Lbx1, Gli3, Nfib,
Pnpt1, Pcdha8, Trps1, Pak3, Oprl1, St3gal6, Nup133, Oxct1, Slc8a1, Ppp4r3b, Ripor2, Chrna4, Gsk3b, Stat3, Slc4a7, Cbln2, Cops3, Prr36, Tmx4, Pou3f4, Ttc19, Hpgd, Serpini1, Pgr, Ints10,
Grid2, Pou4f1, Crmp1, Mllt6, Heatr6, Map4k4, Nckap5, Nptx1, Relch, Gabrb2, Mfap2, Nsd3, Sox4, Rufy3, Pus10, Matr3, Itch, Ankrd11, Iapp, Tox3, Rims1, Cdkn2aip, Lonp2, Ggt7, Glg1,
Nol11, Brd8, Sgsm1, Ebf3, Rspo2, Pax3, Ccdc85a, Nlgn1, Sorcs1, Fbll1, Slc45a3, Arhgef7, Atp7b, Cyfip2, Usp22, Rspo3, Siae, Zfhx4, Ddx19b, Ntrk3, Nek3, Faxc, Snf8, Lrrc4c, Srpk3,
Phactr3, Cacna1g, Zbtb20, Lrrc45, Polb, Acat1, Exoc8, Otx1, Diras2, Sin3b, Galnt13, Dpp6, Galnt12, Mid2, Thsd7a, Cux2, Dchs1, Mfsd11, Glcci1, Strada, Armh4, Zfx, Arhgap33, Slitrk1, Hoxb1,
Fgf13, Aak1, Nfat5, Srebf1, St8sia4, Nexmif, Lonrf3, Tmcc1, Nmnat2, Wnt5a, Map1b, Nectin3, Astn1, Cdh7, Mab21l2, Slc25a53, Trpc3, Dock7, Clcn3, Rabep1, Crhbp, H3c2, Pak5, Usp32, Skor1,
Srgap3, Pex11g, Chst1, Pcdha9, Rps6kb1, Hecw1, Atf7ip, Dzip3, Dcc, Slc25a12, Tfap2e, Atp8a1, Gas1, Plekhb2, Tbr1, Dnajc1, Mmp16, Fam181b, Dnaja4, Stmn4, Papolg, Fbxw11, Ndp, Cntnap2, Cacna2d2,
Commd1, Prxl2a, Evi5l, Nedd4l, Tmem59l, Letm2, Meg3, Gca, Wac, Zzef1, Acadvl, Axin2, H3c6, Lhx9, Smim7, Cacng8, Kcnq1ot1, Irs4, Unc5c, Stau2, Psme4, Rnf170, Svip, Neurog2, Fezf2,
Eomes, Kctd8, Sec61g, Ash2l, Epha3, Hook3, Zbtb4, Hmgn3, Ntpcr, Ppfia2, Nwd2, Pdzd8, Hap1, Pcdh11x, Derl2, Pdcd10, Atl1, Gdap1, Trim41, Mau2, Scn3a, Tlx3, Gprin2, Gadd45gip1, C2cd5,
Dusp26, Nek1, Smoc1, Kcnq2, Lratd1, Sema4g, Mtmr4, Frmpd3, Phyhipl, Pmm2, Wscd1, Trim37, Cacng4, Lcorl, Pcdhb3, Mbp, Pou3f3, Runx1t1, Rab3c, Kat7, Clmp, Tfap2a, Tenm2, Cacnb4, Nat1,
Onecut1, Dnmt3a, Chd8, Taf15, Trim2, Lcor, Mapk8ip2, Pcdha11, Dmrta2, Kmt2e, Entpd1, Ebf1, Kdm6b, Pdp2, Nsg1, Gnas, Olig2, Vps54, Scmh1, Mxi1, Necab2, Hsbp1, Stmn3, Tlk2, Dner,
Ankrd37, Tnik, Tcf12, Nf1, Vav3, Lyrm9, Usp47, Skida1, Boc, Tubb3, Vstm2a, Nsg2, Slc1a2, Rapgef5, Fat4, Rbl2, Cc2d2a, Kcnb1, Chst15, Gjd2, Smg1, Aftph, E2f2, Narf, Ccbe1,
Tlcd3b, Gabarapl2, Dcaf7, Arl5b, Spag5, Emx2, Tmlhe, Nrxn1, Mindy2, Wfdc1, Jakmip2, Dcx, Dpf3, Sult4a1, Asb5, Grik2, Hnrnpab, Ube2g1, Wnk1, Gatc, Etaa1, Cep41, Sez6l2, Gas2, Flrt2,
Dtl, Akap6, Ikbkb, Syt1, Pank3, Epha10, Pcdh18, Kif21a, Slit2, Cbln1, Alkbh5, Rasgrp1, Pxylp1, Iftap, Pappa2, Rab40b, Nlk, Ebf2, Rbfox3, Xpr1, Cmip, Xpo1, Pthlh, Abcg4, Zmat1,
Hcfc2, Rtn4rl1, Klhl1, Pcdha10, Acss2, Samd14, Tubgcp2, Arx, Nxn, Tspan18, Dusp18, Homer2, Rnf122, Ncor1, Cdh22, Ctcf, Tube1, Ankrd10, Pcm1, Eml6, B3gnt2, Zfand4, Stk36, Cacfd1, Pcdhb18,
Samd5, Mab21l1, Magee1, Rgs2, Rspo1, Eif2s1, Atp6v1b2, Senp7, Sptbn1, Rtn4, Tenm3, Msx1, Trio, Tlx1, Kif5c, Nxph4, Pcdha1, Rab3a, Top2a, Epha5, Brd7, Dcaf1, Nsd1, Lpl, Nhlh2,
Ugp2, Klf7, Tmeff2, Sez6, Camta1, Col23a1, Fsip1, Rab14, Setd5, Glra1, Dscam, Napb, Snx27, Rnasel, Fstl5, Chac2, Zic5, Lypd1, Scai, Stox2, Fut9, Tal2, Kif13a, Kcna5, Suz12,
Cmtr1, Zcchc12, Plekha6, Magel2, Tceal1, Nrn1, Aff4, Alyreffm7, Kansl1, Cacna2d1, Celf4, Rc3h2, Bmpr1b, Megf11, Kif3c, Id3, Acsl3, Ccdc89, Spa17, Dock10, Zcchc14, Smyd4, Fn3krp, Lnpk, Mtmr7,
Wrn, Otx2, Igfbp4, Cntln, Pdlim4, Pde1c, Id1, Dpysl4, Sorcs3, Lef1, Snrpb2, Tmod2, Mtg1, Drc2, C1qtnf4, Fzd10, Gnao1, Snap91, Hspa12a, Chl1, Trim24, Ap1ar, Mir100hg, Pde2a, Med15,
Rictor, Nalcn, Vti1a, Snhg11, Gcn1, Fbxw2, Cttnbp2, Dync1li2, Ube2b, Zkscan1, Slc20a1, Etnk1, Ssbp2, Cbx3, Cand1, Chd9, Smad1, Pgbd1, Lrrtm3, Lsm1, Kif1b, Psip1, Pmfbp1, Lmx1a, Lrrc46,
Lancl3, Eral1, Fezf1, Id2, Abi2, Lsm11, Scg5, Lrrn3, Xbp1, Map2, Wwox, Elf2, Lgr5, Tmem163, Rasal2, Wdr17, Rgs17, Sncaip, Cnot7, Tmem178b, Calb1, Gpr85, Med13, Cdkn2c, Rbfox1,
Ddhd2, Npas3, Timp2, Gpm6b, Sox11, Reln, Kcnc2, Ccdc157, Rgs8, Elavl3, Ric8b, Kcnk10, Ptf1a, Spock3, Cpeb4, Wdpcp, Rab3d, Mlx, Adcy5, Calb2, Ralyl, Sirt5, Cnot6, Kdm5c, Lrba,
Neil3, Pcdhb19, Ptbp2, Sox6, Cdc42, Mdh1, Fancl, Rnf166, Ppp3r1, Stk33, Ago4, Tnrc6c, Fam149a, Ube2w, Ntng1, Csdc2, Sfswap, Shox2, Cnpy1, Herc2, Fgfr1op2, Myo9b, Ulk2, Rbm39, Abcd2,
Abcb10, Cul9, Ndnf, Dnaja2, Pcdha7, Usp34, Phip, Ppp2ca, Dcun1d2, Nol4, Lin7a, Kcnd2, Nppc, Mast1, Foxk2, Snca, Igfbpl1, H3c13, Dip2c, Vip, Vegfc, Hus1, Gstm2, Atcay, Pimreg,
Dbndd1, Lmln, Prdm16, Usp29, Rnf130, Npepps, Ehbp1, Ccsap, Gpr22, Efnb1, Cenpu, Ap3b2, Jam2, Nefl, Atp2b2, Tmpo, Spag9, Map3k10, Wnt3, Smpd3, Rem2, Ptn, Pisd, Eldr, Bnc2,
Gpsm2, Gsx1, Fus, Pcdhb2, Stmn2, Lhx2, Coro1a, Ndn, Ppp6r3, Hook1, Srr, Galnt2, Ints6l, Sox5, Cdk5r1, Srrm3, Itih5, Sipa1l2, Tnpo2, Msi1, Agfg2, Spred2, Edem3, Vps13c, Smarca2,
Srrm2, Ctso, Pcdhb15, Aplp1, Elmod2, Kcnd3, Slc25a30, Fmn2, Cib2, Cmtr2, Mpp3, Adgrg1, Lpgat1, Cyb5b, Ubr5, Nono, Spice1, Sox9, Phf21b, Cntn1, Amer2, Katnal2, Dlg4, Tm9sf3, Zdhhc1,
Tle5, Gprasp2, Pcdha3, Meis1, Dnajb14, Asf1b, Nbea, Vcam1, Dgke, Bag4, Dpp10, Tet2, Negr1, Lrtm1, Dis3l2, Scn2b, Zic4, Hp1bp3, Acaca, Rufy1, Nr2c2, Tmem17, Fgfr2, Nfasc, Med1,
Cdc27, Zic1, Hmgxb4, Runx3, Khdrbs2, Arglu1, Lrrc49, Prtn3, Tmem98, Gap43, Csrnp3, Ndrg4, Pou4f2, Magi1, Ppp1r3c, Brsk2, Dnai2, Tmem130, Atg16l2, Ccser1, Dda1, Ascl1

Gene list: Genes Up-Regulated In Expression In Expanded CAG Repeats Vs Control ESCs After 6D Of Neuronal Differentiation GSE9760
Study: GSE9760
